Organism: Homo sapiens
Source: Harmonizome dataset LINCS L1000 CMAP CRISPR Knockout Consensus Signatures
Set type: gene perturbation
Association: gene-gene associations by differential expression of gene A following perturbation of gene B
Measurement: gene expression by L1000 assay

Increased expression (249):
CFD, LGALS13, GLOD4, RPS4Y1, COL15A1, AKAP12, MGLL, CASP2, FABP4, PHLDA1, CXCL8, SRPX, CEACAM5, S100A7, AKR1B10, S100P, TCIM, LAMA2, CD55, SCD5, DHRS9, TFPI, KDM5D, AQP3, MAGEA3,
MAPK13, ALDH1A3, MLPH, MUC5B, LY6D, TRIM16, EIF1AY, TNFAIP2, EDN3, BHLHE41, TMEM45A, MT1X, GALNT12, GCNT3, ALDH1A1, SERPINB3, DDX11, MGP, SPTBN1, FCGBP, SERPINB4, ADGRL2, SPINK5, TGM2, SERPINB9,
ACTG2, STC1, TMX4, MX2, CD93, KRT7, SYNGR3, OLFML3, CHGB, DEFB1, HBB, CRNN, OPHN1, FBLN1, CRISPLD2, MTUS1, CLTB, CXCL5, CYP4B1, IFI27, UCP2, FABP5, SPARCL1, MT1H, IGF2BP3,
STMN2, LGALS3BP, NAMPT, SLC7A11, MALL, SEMA3B, TADA2A, RBMS1, CCDC68, PI3, ACAA1, MT2A, SERPINB1, SCEL, IFRD1, SRPX2, PSCA, KRT1, KLK11, PPL, RAB11FIP1, RET, PGD, RBM47, COLEC12,
TFF3, ARID4A, MUC5AC, PLBD1, PUF60, AOX1, KLK13, ANXA1, TSPAN8, TFF1, CRABP1, HSPA6, CLCA4, PTCH1, MVP, ATF3, STX1A, MYH11, DUSP5, ASAP1, HSPA1A, EGFL6, TNFSF10, GCH1, TACSTD2,
MT1G, FMO2, KRT23, TMEM100, EIF5A, MARCKS, EZR, GPRC5A, FOSL2, PCSK5, ACTA2, DNAJB1, S100B, LRRN3, FXYD3, INHBB, RHOF, F13A1, SCNN1A, ITIH5, EPHA2, ANXA3, CEACAM7, JPT1, HOMER1,
KRT19, MOXD1, ETV1, UBE2E3, PMAIP1, S100A9, DNMT3A, RARRES1, CH25H, HCLS1, CASP10, ALDH3B1, NRCAM, CYRIA, IL1RN, SEMA3A, CTSC, DES, ANXA11, NRIP3, PTPRN2, ASPH, ETV5, SVEP1, VWF,
CLIP1, GULP1, ALDH3A1, TCN1, KRT13, COL14A1, TNFSF13, PDGFRL, SLC43A3, MT1HL1, MEG3, FCGRT, BST2, AHNAK2, SLURP1, NEFH, RPH3AL, TRIM36, RELN, ARHGEF12, SCNN1B, LAMA4, RAB25, NQO1, POSTN,
S100A11, TM4SF1, FZD6, TBC1D8, DHRS3, FHOD3, ZNF185, EMP1, NSG1, FHL2, MKNK2, RUVBL1, SAMD9, RNASET2, FABP7, CALCA, DNAJB4, MDK, GAS7, MBD2, L1CAM, TMPRSS4, PLCB4, SPRR2B, KLK8,
TBC1D4, PNMA2, MDFIC, MSX1, RBM25, MYO1C, RRP12, OAS1, CSTA, MBOAT7, CASP7, SORBS1, EDNRB, MAL, GPD1L, VCL, SLIT2, SAT1, ISG20, EFNA5, AFF1, ACADVL, TBC1D9, VLDLR

Decreased expression (249):
PTK2, MMP9, MAP7, HTRA1, SIRT3, ID1, ADIRF, TPSAB1, ABCC4, PTK2B, MICAL2, FGFR3, MXRA7, CXCL9, TM9SF3, FASN, POLG2, XIC, FST, HMGCS2, VCAM1, SLC3A1, JCHAIN, GPR88, PGAM1,
SCRG1, ANPEP, SLC25A14, COBLL1, CHI3L1, NUSAP1, CXCL10, RAB13, HOXC10, STK26, CLC, ARHGAP22, NOTCH1, ENC1, INHBA, SLC37A4, SLC26A2, GPNMB, EXT1, SNAI2, TATDN2, IPO13, SMURF2, DEGS1, TIMM22,
SLC38A1, CEACAM8, RBM34, CRELD2, CDC42EP3, ADD3, EVI2A, BPI, PRG2, VNN1, RAB40B, CTSD, SERPINA1, AUTS2, CPA3, XYLT1, SMYD3, TBC1D12, TAF5, CCDC47, SERPINE2, CHKB, HP, ENPP1, ACAN,
CIAO3, EPHA4, NRGN, TMEM41B, HAVCR1, KLHL21, APOC3, PBLD, PTMS, COMP, IDO1, SH3BGRL, CCNB2, SOCS2, RCN2, GLO1, PCLAF, LTF, SFRP4, PIEZO1, HBD, DEFA4, DIPK1A, ASB13, PDIA3,
MGAM, ATP13A3, TTR, GNA11, KIF5B, UAP1, SGMS1, RPA3, TCEAL9, ATP10D, SUPV3L1, NOTCH2NLA, CTBP2, SYNE1, TEX2, INPP5A, SUV39H1, TGFB1, SERPINA6, SKP2, HAPLN1, IDH2, ITGAV, GALNT1, GFAP,
GNA15, APOB, CST7, GBA3, KRAS, SCN3A, PPP1R16B, SCGB2A1, NPR3, SLC17A3, ZDHHC6, IGFBP2, SLC27A2, PPIB, KCNMA1, PRTN3, CEP70, PLPPR1, GOLIM4, LBR, ID3, ARG1, HCRT, TRPS1, BLNK,
RNF115, SLC2A2, TYMS, BEX3, APOM, SIKE1, ANO3, RAP2A, ZNF91, CXCL11, PLEKHM1, TEX30, GZMB, PCK1, ACSM3, COL17A1, NSL1, HELLS, APOA1, MRPL12, CNIH4, ODC1, DAB2, ALAS2, NPY,
TFR2, EGOT, TIPRL, PEA15, ANO10, APOA2, COL11A1, ALDH8A1, COL2A1, A1CF, HAUS3, NNMT, MS4A3, HMGB2, ANGEL2, SLC34A1, CD9, MINPP1, NDUFB8, GSTO1, EPHX1, FEN1, ZNF124, ADK, CACNA1A,
GARS1, MMP13, CDH11, SFXN3, SLCO4C1, ATP11B, JADE3, SHLD2, STAG3, NUP85, EFHD1, CKAP4, CD52, ADCY2, SLC38A4, AGT, KLF9, GATA6, MAPKBP1, EML3, TOB1, IFNAR1, PFKL, FAM117A, G3BP1,
GOLPH3L, TRIM37, PRODH, BAIAP2, CCL19, FBXO3, CD40, MFAP3L, CBS, FABP1, CDH13, CYP1B1, ELN, TM2D3, NUDT4, BTBD1, SLC6A15, RAB33A, DHCR7, PHACTR2, ZSCAN16, DDC, SERPINI1, IRX5

Gene list: ZNF365
zinc finger protein 365. This gene encodes several isoforms which have different expression patterns and functions. Mutation in this gene is associated with uric acid nephrolithiasis (UAN). Alternatively spliced variants, encoding distinct proteins, have been identified. [provided by RefSeq, May 2010] (NCBI Entrez Gene Database, 22891)
Link: https://ncbi.nlm.nih.gov/gene/22891
